Gene list: Nafamostat (mesylate)_Hs 766T
Species: Homo sapiens
Database: Harmonizome dataset Tahoe Therapeutics Tahoe 100M Perturbation Atlas
Description: Nafamostat (mesylate) perturbation in Hs 766T cell line (Tahoe Therapeutics)
Set type: drug perturbation
Association: gene-drug perturbation associations by differential expression of gene following drug perturbation
Measurement: gene expression by RNA-seq

Increased expression (100):
- KRT17 (keratin 17)
- PTMA (prothymosin alpha)
- HSP90AB1 (heat shock protein 90 alpha family class B member 1)
- ENO1 (enolase 1)
- RPS2 (ribosomal protein S2)
- HSP90B1 (heat shock protein 90 beta family member 1)
- TMSB10 (thymosin beta 10)
- EZR (ezrin)
- LMNA (lamin A/C)
- RPS3 (ribosomal protein S3)
- EIF1 (eukaryotic translation initiation factor 1)
- RPS6 (ribosomal protein S6)
- EGR1 (early growth response 1)
- RPL4 (ribosomal protein L4)
- B2M (beta-2-microglobulin)
- KRT14 (keratin 14)
- FTH1 (ferritin heavy chain 1)
- EEF2 (eukaryotic translation elongation factor 2)
- RPS12 (ribosomal protein S12)
- LOC112694756 (uncharaterized LOC112694756)
- SQSTM1 (sequestosome 1)
- NFATC2 (nuclear factor of activated T cells 2)
- PRRC2C (proline rich coiled-coil 2C)
- RACK1 (receptor for activated C kinase 1)
- PPP1R15A (protein phosphatase 1 regulatory subunit 15A)
- ANXA1 (annexin A1)
- SET (SET nuclear proto-oncogene)
- HLA-A (major histocompatibility complex, class I, A)
- KTN1 (kinectin 1)
- RPL37 (ribosomal protein L37)
- PABPC1 (poly(A) binding protein cytoplasmic 1)
- RPL37A (ribosomal protein L37a)
- RBM39 (RNA binding motif protein 39)
- APLP2 (amyloid beta precursor like protein 2)
- MT2A (metallothionein 2A)
- TAF1D (TATA-box binding protein associated factor, RNA polymerase I subunit D)
- GOLGA4 (golgin A4)
- SRRM2 (serine/arginine repetitive matrix 2)
- TPM3 (tropomyosin 3)
- RPL5 (ribosomal protein L5)
- LUC7L3 (LUC7 like 3 pre-mRNA splicing factor)
- RPL12 (ribosomal protein L12)
- BHLHE40 (basic helix-loop-helix family member e40)
- CALR (calreticulin)
- LIMA1 (LIM domain and actin binding 1)
- RPL18 (ribosomal protein L18)
- RPL17-C18orf32 (RPL17-C18orf32 readthrough)
- TLN1 (talin 1)
- IFITM1 (interferon induced transmembrane protein 1)
- EIF2S2 (eukaryotic translation initiation factor 2 subunit beta)
- RPS8 (ribosomal protein S8)
- GUK1 (guanylate kinase 1)
- ATF4 (activating transcription factor 4)
- RPS27 (ribosomal protein S27)
- ZRANB2 (zinc finger RANBP2-type containing 2)
- HNRNPDL (heterogeneous nuclear ribonucleoprotein D like)
- ITGB4 (integrin subunit beta 4)
- CNRIP1 (cannabinoid receptor interacting protein 1)
- S100A11 (S100 calcium binding protein A11)
- RPL13A (ribosomal protein L13a)
- FTL (ferritin light chain)
- HSPG2 (heparan sulfate proteoglycan 2)
- SRRM1 (serine and arginine repetitive matrix 1)
- RSRC2 (arginine and serine rich coiled-coil 2)
- ENO2 (enolase 2)
- TMSB4X (thymosin beta 4 X-linked)
- DHFR (dihydrofolate reductase)
- RPS17 (ribosomal protein S17)
- HSP90AA1 (heat shock protein 90 alpha family class A member 1)
- SLC2A1 (solute carrier family 2 member 1)
- ANGPTL4 (angiopoietin like 4)
- RPL36 (ribosomal protein L36)
- KPNB1 (karyopherin subunit beta 1)
- RPL30 (ribosomal protein L30)
- HNRNPA1 (heterogeneous nuclear ribonucleoprotein A1)
- TOP2A (DNA topoisomerase II alpha)
- BRD2 (bromodomain containing 2)
- NUCB2 (nucleobindin 2)
- NPM1 (nucleophosmin 1)
- VIM (vimentin)
- BCL9L (BCL9 like)
- FOSB (FosB proto-oncogene, AP-1 transcription factor subunit)
- FLNA (filamin A)
- IFITM3 (interferon induced transmembrane protein 3)
- ARL6IP1 (ARL6 interacting reticulophagy regulator 1)
- KRT5 (keratin 5)
- EIF3A (eukaryotic translation initiation factor 3 subunit A)
- TPR (translocated promoter region, nuclear basket protein)
- PFN1 (profilin 1)
- SLC25A5 (solute carrier family 25 member 5)
- TMF1 (TATA element modulatory factor 1)
- HMGN2 (high mobility group nucleosomal binding domain 2)
- S100A2 (S100 calcium binding protein A2)
- RPS14 (ribosomal protein S14)
- ETS1 (ETS proto-oncogene 1, transcription factor)
- RPL26 (ribosomal protein L26)
- RPS18 (ribosomal protein S18)
- SF3B1 (splicing factor 3b subunit 1)
- SLCO4A1 (solute carrier organic anion transporter family member 4A1)
- RPS15A (ribosomal protein S15a)

Decreased expression (100):
- CD55 (CD55 molecule (Cromer blood group))
- GAPDH (glyceraldehyde-3-phosphate dehydrogenase)
- AHNAK (AHNAK nucleoprotein)
- TPT1 (tumor protein, translationally-controlled 1)
- DPYD (dihydropyrimidine dehydrogenase)
- MYOF (myoferlin)
- RICTOR (RPTOR independent companion of MTOR complex 2)
- MTSS1 (MTSS I-BAR domain containing 1)
- STC1 (stanniocalcin 1)
- IL1RAPL1 (interleukin 1 receptor accessory protein like 1)
- PTK2 (protein tyrosine kinase 2)
- NAMPT (nicotinamide phosphoribosyltransferase)
- CUL4B (cullin 4B)
- GRB10 (growth factor receptor bound protein 10)
- FOXP1 (forkhead box P1)
- RPS21 (ribosomal protein S21)
- RAI14 (retinoic acid induced 14)
- NDRG1 (N-myc downstream regulated 1)
- SULF1 (sulfatase 1)
- MEF2A (myocyte enhancer factor 2A)
- PDE4D (phosphodiesterase 4D)
- ITGA2 (integrin subunit alpha 2)
- BCAR3 (BCAR3 adaptor protein, NSP family member)
- NEK7 (NIMA related kinase 7)
- EXT1 (exostosin glycosyltransferase 1)
- FNDC3B (fibronectin type III domain containing 3B)
- CAV1 (caveolin 1)
- RABGAP1L (RAB GTPase activating protein 1 like)
- PRELID2 (PRELI domain containing 2)
- UBE2H (ubiquitin conjugating enzyme E2 H)
- YWHAZ (tyrosine 3-monooxygenase/tryptophan 5-monooxygenase activation protein zeta)
- OSMR (oncostatin M receptor)
- SLC45A4 (solute carrier family 45 member 4)
- KIAA1217 (KIAA1217)
- IRF2BP2 (interferon regulatory factor 2 binding protein 2)
- AKAP13 (A-kinase anchoring protein 13)
- NRIP1 (nuclear receptor interacting protein 1)
- FNDC3A (fibronectin type III domain containing 3A)
- HSPA5 (heat shock protein family A (Hsp70) member 5)
- STAU1 (staufen double-stranded RNA binding protein 1)
- UBE2V1 (ubiquitin conjugating enzyme E2 V1)
- DDX60 (DExD/H-box helicase 60)
- FNIP1 (folliculin interacting protein 1)
- KCNMA1 (potassium calcium-activated channel subfamily M alpha 1)
- PALM2AKAP2 (PALM2 and AKAP2 fusion)
- CAPZA1 (capping actin protein of muscle Z-line subunit alpha 1)
- PTPN14 (protein tyrosine phosphatase non-receptor type 14)
- PSD3 (pleckstrin and Sec7 domain containing 3)
- SAMD9 (sterile alpha motif domain containing 9)
- FLNB (filamin B)
- FOXO1 (forkhead box O1)
- RPS24 (ribosomal protein S24)
- GNB1 (G protein subunit beta 1)
- MAML2 (mastermind like transcriptional coactivator 2)
- SLC35F3 (solute carrier family 35 member F3)
- S100A10 (S100 calcium binding protein A10)
- NSMCE2 (NSE2 SUMO ligase component of SMC5/6 complex)
- RAD51B (RAD51 paralog B)
- ST3GAL6 (ST3 beta-galactoside alpha-2,3-sialyltransferase 6)
- HIVEP3 (HIVEP zinc finger 3)
- ZC3HAV1 (zinc finger CCCH-type containing, antiviral 1)
- EXOC4 (exocyst complex component 4)
- DENND4C (DENN domain containing 4C)
- ITGA6 (integrin subunit alpha 6)
- VDAC1 (voltage dependent anion channel 1)
- PHLDB2 (pleckstrin homology like domain family B member 2)
- CEMIP (cell migration inducing hyaluronidase 1)
- INTS6 (integrator complex subunit 6)
- CTNNA1 (catenin alpha 1)
- RPS25 (ribosomal protein S25)
- CLU (clusterin)
- N4BP2L2 (NEDD4 binding protein 2 like 2)
- UBC (ubiquitin C)
- MYO10 (myosin X)
- ERO1A (endoplasmic reticulum oxidoreductase 1 alpha)
- SLC38A2 (solute carrier family 38 member 2)
- MDM2 (MDM2 proto-oncogene)
- RPLP0 (ribosomal protein lateral stalk subunit P0)
- PARP14 (poly(ADP-ribose) polymerase family member 14)
- LMO7 (LIM domain 7)
- ITGA3 (integrin subunit alpha 3)
- BMAL2 (basic helix-loop-helix ARNT like 2)
- DGKH (diacylglycerol kinase eta)
- RAB1A (RAB1A, member RAS oncogene family)
- DOCK4 (dedicator of cytokinesis 4)
- DLG1 (discs large MAGUK scaffold protein 1)
- CDC42BPA (CDC42 binding protein kinase alpha)
- POTEF (POTE ankyrin domain family member F)
- GPRC5A (G protein-coupled receptor class C group 5 member A)
- ADAM10 (ADAM metallopeptidase domain 10)
- MAP4K4 (mitogen-activated protein kinase kinase kinase kinase 4)
- HYCC2 (hyccin PI4KA lipid kinase complex subunit 2)
- EFNA5 (ephrin A5)
- ITGBL1 (integrin subunit beta like 1)
- ARFGEF2 (ARF guanine nucleotide exchange factor 2)
- MKLN1 (muskelin 1)
- RPS23 (ribosomal protein S23)
- MACF1 (microtubule actin crosslinking factor 1)
- IMMP2L (inner mitochondrial membrane peptidase subunit 2)
- RPL8 (ribosomal protein L8)
